Organism: Homo sapiens
Source: Enrichr library LINCS L1000 Chem Pert
Set type: genes differentially expressed after treatment with a drug or compound
Resource: https://clue.io/

Up-regulated or higher (22):
- A2M (alpha-2-macroglobulin)
- AKR1C1 (aldo-keto reductase family 1 member C1)
- AKR1C2 (aldo-keto reductase family 1 member C2)
- CPS1 (carbamoyl-phosphate synthase 1)
- FGG (fibrinogen gamma chain)
- FOXF1 (forkhead box F1)
- HMG20B (high mobility group 20B)
- KCNJ2 (potassium inwardly rectifying channel subfamily J member 2)
- KLK11 (kallikrein related peptidase 11)
- LYZ (lysozyme)
- MGP (matrix Gla protein)
- MTUS1 (microtubule associated scaffold protein 1)
- NEBL (nebulette)
- PFN2 (profilin 2)
- PIP4K2A (phosphatidylinositol-5-phosphate 4-kinase type 2 alpha)
- PPP1R3C (protein phosphatase 1 regulatory subunit 3C)
- RGS5 (regulator of G protein signaling 5)
- RPS4Y1 (ribosomal protein S4 Y-linked 1)
- SERINC5 (serine incorporator 5)
- SFN (stratifin)
- SFTPA2 (surfactant protein A2)
- TF (transferrin)

Down-regulated or lower (14):
TPM4, CDC42EP3, THBS1, CTSC, CLDN8, CCN1, CD14, PPBP, KMO, CRYAB, ANPEP, CXCL14, RAD21, VCAN

Gene list: LJP005 BT20 3H-PF-431396-0.12
